Set: BRD-K07212038_SELINIDIN_VCAP_24.0_h_10.0_um
Species: Homo sapiens
Database: Harmonizome dataset LINCS L1000 CMAP Signatures of Differentially Expressed Genes for Small Molecules
Set type: small molecule perturbation
Association: gene-small molecule associations by differential expression of gene following small molecule perturbation
Measurement: gene expression by L1000 assay

Increased expression (16):
- 1060P11.3
- ANPEP (alanyl aminopeptidase, membrane)
- CXCL12 (C-X-C motif chemokine ligand 12)
- CYBB (cytochrome b-245 beta chain)
- FCGR2A (Fc gamma receptor IIa)
- GAS1 (growth arrest specific 1)
- GATA3 (GATA binding protein 3)
- IGF1 (insulin like growth factor 1)
- KCTD12 (potassium channel tetramerization domain containing 12)
- ME2 (malic enzyme 2)
- PLIN2 (perilipin 2)
- RARRES1 (retinoic acid receptor responder 1)
- S100A8 (S100 calcium binding protein A8)
- S100A9 (S100 calcium binding protein A9)
- TACSTD2 (tumor associated calcium signal transducer 2)
- VAV3 (vav guanine nucleotide exchange factor 3)

Decreased expression (6):
- CSRP1 (cysteine and glycine rich protein 1)
- SEL1L3 (SEL1L family member 3)
- FBXL12 (F-box and leucine rich repeat protein 12)
- SLC7A11 (solute carrier family 7 member 11)
- BAX (BCL2 associated X, apoptosis regulator)
- TFF3 (trefoil factor 3)
